CIART
Homo sapiens, CM4AI KOLF21J CRISPRi Gene Perturbation Atlas, Harmonizome

Up-regulated genes (242):
ABCB11, ABHD14B, ADGRG2, AIFM2, AKAIN1, AKR1C8, ALDH3B1, AMBP, ARFIP2, ARHGEF38, ART1, ATG9A, ATP2A2, ATXN2L, B3GALT2, BDKRB1, BET1L, BHMT, BRDT, C10orf105, C11orf16, C1QTNF9, C22orf42, C3orf80, C3orf85,
CAB39L, CACNA1G, CD177, CD200R1, CDC25C, CDH13, CDKAL1, CDR2L, CELA3A, CELA3B, CES4A, CFAP97D2, CHMP7, CHRDL2, CHRM1, CIMIP3, CLUL1, COL8A1, COL8A2, CPED1, CPSF4L, CSF1R, CSNK2A3, CTSF, CTSV,
CX3CR1, CXCR5, CXorf58, CYP2C19, CYTH4, DCTN1, DEFB109B, DIO1, DNAAF6, DNAH1, DNAJC22, DNASE1L2, DPEP2NB, DRC5, DRC7, DUSP29, EBF3, EFNB1, ELF4, EPX, ERCC6L, ERI1, F11R, F7, FAM246C,
FCGR2A, FIMP1, FKBP1C, FMOD, FRMPD1, FUT3, FXYD3, GALNT15, GATA5, GCC2, GCNT3, GJB5, GLUD2, GMNC, GNPDA1, GP1BB, GPR12, GPT, GPX1, GRIA3, HADHA, HBZ, HDGF, HSD17B13, HYOU1,
IER3, IFIT2, IFNK, IL15, IL40, INPP5A, JAML, JPH1, KASH5, KY, LEMD1, LGALS2, LPA, LPAR3, LRRC38, LRRC56, LRRC8A, LY96, MAP4K2, MAPKAPK2, MARCKSL1, MCMBP, MEPE, MFAP4, MFSD6L,
MIA, MKRN3, MLIP, MS4A13, MS4A7, MSLN, MYH8, NIBAN3, NLRP3, NMUR1, NPC1L1, NPIPB8, NPR3, NR0B1, NUTM2A, NWD1, OCSTAMP, OR2A7, OR2T8, OR56B1, OR6F1, OR9H1, OSR1, OTUD6A, P2RY6,
PABPC1L2A, PAX8, PBRM1, PCDH12, PCDHB13, PCDHGB2, PDF, PDHA2, PF4V1, PITPNA, PLEK2, PMF1, POLR3B, PPP1R35, PSCA, PSMD7, PVALEF, PYGO2, PYHIN1, RABGGTA, RAMACL, RASSF6, RBM44, RIIAD1, RILP,
RP1, S100A1, S100Z, SBK3, SCG2, SCIN, SCPPPQ1, SERINC4, SLC14A2, SLC17A8, SLC23A3, SLC25A45, SLC28A2, SLC2A7, SLC39A4, SLC44A2, SLC4A1, SLC6A20, SLC6A4, SMYD1, SNAI2, SPATA9, SRL, SRSF5, SSH3,
STMND1, STRIT1, TAS2R19, TBPL1, TBX1, TEKT1, TM4SF1, TM4SF20, TM4SF4, TMEM176B, TMEM201, TMEM229A, TMEM260, TMEM68, TMEM71, TMIGD2, TMPRSS15, TMPRSS6, TMSB15A, TNS3, TOMM20L, TSPAN8, TTC22, TTC29, TUBGCP5,
TYR, UBA52, UBE3A, UGDH, USF1, UTS2B, VCX3A, VPREB3, VTN, WFDC8, XCL1, YIPF7, ZC3H12D, ZCCHC10, ZNF404, ZNF442, ZNF585A
